# BRD-K94145457

Organism: Homo sapiens
Source: Harmonizome dataset LINCS L1000 CMAP Chemical Perturbation Consensus Signatures
Set type: small molecule perturbation
Association: gene-small molecule associations by differential expression of gene following small molecule perturbation
Measurement: gene expression by L1000 assay

Increased expression (286):
RPS14, OGDHL, RPS3A, ATP5F1D, ITIH2, PHYHIP, STK25, COL18A1, ORM1, FTL, FKBP1B, RPS15, RGS14, PHB2, KDELR1, APOM, CBFA2T3, ABCA2, APOE, MIR124-1HG, BHMT2, AHSG, APBB1, CIC, BAAT,
RHOB, VEGFB, SPEF1, CCDC9, GPR137, RPS27A, NRIP2, APOA2, AMBP, SAA4, SPON2, NMT2, SLC22A7, ARHGAP35, THAP4, XPNPEP2, H6PD, FAT2, GSK3A, TINAGL1, PLCB2, TMEM121, A1CF, GBA3, AGT,
HPS1, TMEM176A, GRINA, GIT1, ELAC2, SPP1, GPR162, ADAMTS13, VPS51, PLCH2, P3H1, TOP2A, RELN, C11orf21, F2, FBXL2, PAFAH1B1, SLC17A9, CDO1, NNAT, ALB, ESRRA, HAAO, INTS11, VRTN,
NDUFV1, THY1, PENK, RPL37, A4GALT, AFF2, ABHD17A, JHY, GRIK5, SEMA6B, ERICH1, HPD, ATP7B, PRAF2, EVX1, MLXIPL, PROC, FGF9, RPL6, GRM1, APOC3, RPS13, GNB1, MAP2K2, CYP4F2,
PAH, IRF3, TRIM17, SERPINC1, POU5F1B, CHPF2, EPN1, MMP9, NSG1, MATK, HP, SF3B4, APOC2, GLDC, CAPN10, ARG1, OSGIN1, GRK6, B4GALT5, GSDMD, CNOT3, F2R, GLYAT, ADGRG3, KRT6A,
ASGR1, NSMF, DNM3, GFI1B, PRR5, REM1, TMEM59L, AMPH, DALRD3, CLSTN3, KDM4C, RNF2, ADRA2C, GABRD, CDH22, GLI1, WHRN, AKR1C1, NHLH1, CCN4, SSUH2, SLC66A2, IFIT2, STAP2, KCNA10,
AKR1C2, IL32, PDE1B, CPN2, F3, PLEKHA4, FMO1, EGLN2, HR, STRN4, CTDP1, F2RL1, ATN1, TP53I11, AFP, CLDN15, DMTN, COL16A1, GRM4, TSC22D4, B3GAT3, AGAP1, GBX1, CRLF1, HRH3,
IL18BP, KLC2, FAT4, PTGES2, SLC2A2, RNF208, SLC16A8, EGFL6, MEOX1, MAP2K4, ALAS2, VRK3, AGAP2, BTBD2, COL5A1, PTH1R, RAB3IL1, RHAG, PRKD2, PRUNE1, PDZK1, CCDC106, USP19, NCDN, MORN1,
RNPEPL1, RPRM, ZNF787, SLC25A11, INO80B, SIPA1, CRTC1, SLC4A1, HBQ1, ERF, RPS21, LGI2, NR0B2, PTPRD, IRF2BP1, PRKACB, DDN, SLC22A17, HAO2, ABCC2, BCL2L10, PPP2R1A, ZHX2, GPX7, F7,
ZNF446, CBLB, APOB, DHRS1, CHPF, SOX2, PALM, CAMKK2, CHST12, MMP12, MSC, NKX2-8, CALCA, RAB11B, PSTPIP1, MMP17, STK11, TBC1D17, PNKP, NPR2, RENBP, PPM1H, CADM3, RPS6KA4, TCF15,
HBBP1, ZMYND10, NEO1, GPR88, GAREM1, CAVIN3, KCNAB2, AGPAT1, DIXDC1, THOP1, HS6ST1, SLC7A9, ZDHHC18, PLEKHG3, SYNE1, CAMKV, ACBD4, NDUFS8, ECE2, VSNL1, LMTK1, EMCN, LSP1, IL5RA, METRN,
ABL1, PRICKLE3, TRIM58, PPP1R16B, VARS1, GDF2, POMC, SERPIND1, POR, KCNIP2, REEP2

Decreased expression (268):
OLR1, EMP2, GPR75, NUCB2, TLR5, MGST2, PLA2G1B, CNPY3, CALCOCO2, ARHGEF26, TOB1, DNASE2B, MYH4, OR2B2, ATG10, CRYBA2, XRCC6, ME1, SLC35B1, ZDHHC8BP, CYLC2, LPAR2, CCL23, ZNF484, SNX13,
PLSCR2, SNX19, TRIM23, TLR2, VEGFA, R3HCC1L, ZNF177, GGA2, AGFG2, MFSD1, SOAT1, GDAP2, AP1G1, SNX29P2, PTPRF, CASQ1, ZNF10, GPD2, ADORA3, JAKMIP2, PIGA, CNGA3, SYK, EMILIN2, LIMCH1,
RAD21L1, TNNI3K, PPP1R3A, ZNF214, F8, RARS2, MBTPS1, HERC2P3, CCDC7, HLA-DMA, PLP2, FCGR2A, STAMBPL1, MYH15, TMCO1, PLEKHA8P1, COL4A3, MAP3K7CL, TLR7, ADI1, NAGA, RBM47, CYFIP1, FAM163A, PPT1,
HMBOX1, SSPN, FGF12, BRINP3, DEK, MSR1, MS4A6A, ALDH5A1, MCFD2, FPGT, ZNF440, LDHAL6B, ART3, SMIM2, ADAMTS20, CRELD2, TMEM255A, INSL6, DOCK10, ITFG1, UFC1, C1orf116, GRK4, KIF13A, TAS2R8,
FCF1, EIF2S2, MCCC1, HSBP1, UTP18, CDC5L, PDIA6, TMPRSS2, MTRF1L, PFDN2, ASB7, BTAF1, HPSE, SMIM14, SNX24, LRRC59, TAS2R16, SMG7-AS1, KPNA5, PTPRR, MAOA, GABPA, CENPI, PLS3, EEF1AKMT3,
EFCAB14, ASTN1, NEK1, H3-3B, MYLK3, DLX4, AMIGO2, BTNL2, UTP6, ABCA11P, IK, ADAP2, OPRM1, LPP, IQGAP1, HSD17B4, DNAJC2, CYP4B1, AHI1, NPHP1, CCT5, MTMR7, C1QB, GGCT, GP6,
MEA1, LUC7L2, DCLK2, SEC14L1P1, ZBED4, CHRNB4, DENND1B, TUBGCP5, LINS1, MUC1, TGFBR1, SAP30, GDI2, BCLAF1, HLA-DPA1, SPATA6L, LRRC2, SMS, LIPT1, MORC1, SLC4A1AP, EDDM3A, ADCYAP1R1, L3MBTL1, COL19A1,
DAP3, HSPBAP1, MATCAP2, CHM, USH2A, ACACA, RNF17, SNRPD3, CEP97, TOM1L1, NME1, HS3ST3B1, RBBP7, XIAP, EN1, RPGRIP1L, B4GALT4, DRG1, FIG4, YTHDC2, DHFRP3, NR2C2, NAE1, CIITA, FCGR1A,
P2RY1, NDUFA6, NAA11, CD55, PNLIP, CPA1, LCOR, DMD, SLC30A4, CHRNA5, TMEM59, JOSD1, ITGB1BP2, SCUBE3, IFNA5, GNAT3, ZNF573, ATAD5, PPARD, GALR1, ZBTB6, APOL6, VDAC2, EIF3E, DAP,
HRH4, HTN1, PIWIL1, PEX11A, EPPIN, ST13, PSMD7, CD86, GPC5, FAT1, FRMD4A, ANKH, MOBP, HOXB9, ADCY10, FXR1, CREBL2, KCNIP1, ZNF614, CMA1, CEP170, EMC7, ZNF223, TFCP2L1, SCPEP1,
RHOT1, CWC25, CSE1L, POPDC2, SEC23B, SERPINB13, PEX7, CKMT2, SYNE2, SGCG, ZNF80, PPFIBP2, UIMC1, XPO1, GRIA3, HOXB13, YY1, TREM1
